# Up-regulated Soluble Proteins In Hippocampus Of 8 Wk R6/2 Mice PXD004973

Organism: Homo sapiens
Source: Enrichr library HDSigDB Human 2021
Set type: gene signatures collected for Huntington's disease research
Resource: https://www.hdinhd.org/

Genes (245):
KCNJ3 FZD1 NRBP2 CDADC1 ELMO1 NENF OCIAD2 NEDD4 COMMD9 NBR1 GATD1 PDPR SLC25A4 FH COPZ1 POFUT4 RPGRIP1L RIC8A SDHB CAB39 USP11 CAND1 LTN1 DCTN5 CLNS1A
GSTA2 ASAH1 PCBP3 XPNPEP1 CPLX3 EIF5AL1 MLEC RUVBL1 PRDX3 ARCN1 TIMM50 QRSL1 RBM12 SCRN3 RAB11A NXT1 TFRC UBLCP1 RTCA DUSP8 SUSD6 VDAC3 NDRG3 GALNT12 NDUFAF4
SYT3 SLC17A7 ATP5ME RPS26P11 PREX1 MRPS18A DHRS4L1 SLC30A1 MTURN PTCD1 JMJD6 UBA6 GIT2 RPL13A CHMP3 NAPG GSTA1 THAP11 TET2 SCYL2 MRPS31 PRR5 PANK2 FAM234A ITFG1
SEPSECS DHX16 ILF3 FAM91A1 PRRC2C YARS2 CBY1 FBP2 LONRF3 BCAT1 RPS6KA5 PFDN6 PTS L2HGDH H1-2 CIT MICAL3 RAD1 FBXO2 DGKE ADGRL3 FCN2 RPL31 SULT1A3 SDE2
INPP1 DDB1 LRRC59 SYNPR EIF5A MGAT1 MTCH2 VAT1 PPP2R5A NXN RBFOX3 GNB5 NUMA1 SLC4A1AP LARS2 NOL3 DERL2 LAMP2 VAMP5 MAPK3 CA1 MYO1D DHRS4 DHX15 PDHX
CBX3 PLXNA1 ATP6AP1 SNRPD3 GLG1 ASNS RTN4RL1 ITPRID2 ZNF185 RPS26 FGF1 STXBP3 SMS HSPE1 VDAC2 GRIA3 NCOA4 PTPMT1 PLEKHO2 HIC2 MAP4K5 ATG4B MAP2K2 MAFK TRAM1
HMGCR DRG2 GPT FBXL6 EXOC2 ARHGEF7 DOLPP1 GRM1 ECH1 GSTZ1 ANAPC1 MINK1 UHRF2 LAMTOR4 DNAJC6 SERPINB9 BCAS3 RAB11B SYN2 ADIPOR1 TBC1D32 PIK3R1 RBMX FBP1 SULT1A4
IGSF9B PHYHD1 WNK3 TLR2 LRRC57 MAGEH1 STK24 LRP5 CFAP43 CRLF1 SULT1A2 PIK3R5 NXF1 RFT1 MAOA ZCCHC10 VSTM2B PRCP PLP1 PRDX1 HPS3 RPL6 DLD SACS VPS26C
SMNDC1 GSTA5 ANKMY2 MOB2 RNF103-CHMP3 PARD6B TSEN54 GSTA3 PFN1 EZH1 USP47 CLIP3 COQ9 UBTD2 MAOB SMC3 RAB26 NANS GPR155 SSB DHRS4L2 RAB36 DLAT SH3RF1 TSPOAP1
TMEM120A ACSL1 SPI1 FCN1 SULT1A1 PON2 TOB2 NUDCD1 PHF1 DHX35 ARHGAP21 PUS3 CSAD OGA CRAT CFAP69 MAP7D2 UBXN7 GRB14 PHKA2
